Verapamil_A-172
Homo sapiens, Harmonizome dataset Tahoe Therapeutics Tahoe 100M Perturbation Atlas

Verapamil perturbation in A-172 cell line (Tahoe Therapeutics)

Set type: drug perturbation
Association: gene-drug perturbation associations by differential expression of gene following drug perturbation
Measurement: gene expression by RNA-seq

Increased expression (100):
SPARC, GAPDH, MT2A, ABCA1, TMSB10, PTMA, B2M, ZFP36L1, SERPINE1, VIM, AKAP12, TRIO, IFIT2, IFIT3, PODXL, DLG1, CSTB, PLAUR, ANXA2, ZC3HAV1, P4HA1, SQSTM1, FTL, ENO1, IFITM3,
HSP90B1, S100A10, LMNA, NDRG1, SETD5, RPS3, HSP90AA1, SERPINE2, NUCKS1, GOLGA4, GBE1, RPL37A, KCNMA1, PLOD2, S100A11, ZNF292, TNIP1, SOX9, MARCKS, RTN4, SLC25A37, ANKRD11, WSB1, MXI1, DST,
KLF6, GPBP1, ELL2, DDIT4, RABGEF1, HILPDA, NAMPT, SH3BP5, FMNL2, KMT2E, CYLD, HELZ, IFI6, ABI1, MSI2, ARL6IP1, ADM, EIF1, PARP14, IFIH1, FNDC3B, RPL12, PGK1, RPS8, RNF24,
ANXA1, RPS19, B4GALT5, COL8A1, RPS2, KDM3A, P4HB, FSTL1, VCL, MAP4K4, HLA-A, MB21D2, RAI1, UBR5, MAP3K2, FOSL1, FAM13A, TNFRSF10B, SEC61G, STC1, FAM107B, MYOF, RAB1A, CTBP2, ESYT2

Decreased expression (100):
- LOX (lysyl oxidase)
- NAV1 (neuron navigator 1)
- IGFBP3 (insulin like growth factor binding protein 3)
- COL5A1 (collagen type V alpha 1 chain)
- COL1A2 (collagen type I alpha 2 chain)
- DCBLD2 (discoidin, CUB and LCCL domain containing 2)
- PHLDA1 (pleckstrin homology like domain family A member 1)
- MYADM (myeloid associated differentiation marker)
- GLIS3 (GLIS family zinc finger 3)
- LOC112694756 (uncharaterized LOC112694756)
- ADAMTS6 (ADAM metallopeptidase with thrombospondin type 1 motif 6)
- SUCNR1 (succinate receptor 1)
- LAMC1 (laminin subunit gamma 1)
- ITGB1 (integrin subunit beta 1)
- TAPBP (TAP binding protein)
- ARHGEF10 (Rho guanine nucleotide exchange factor 10)
- FBN1 (fibrillin 1)
- RNF213 (ring finger protein 213)
- EXOC6B (exocyst complex component 6B)
- CDH13 (cadherin 13)
- MDM2 (MDM2 proto-oncogene)
- CCND1 (cyclin D1)
- PTPN14 (protein tyrosine phosphatase non-receptor type 14)
- BPTF (bromodomain PHD finger transcription factor)
- EGFR (epidermal growth factor receptor)
- RASA3 (RAS p21 protein activator 3)
- RPS6KA2 (ribosomal protein S6 kinase A2)
- SLFN5 (schlafen family member 5)
- SOD2 (superoxide dismutase 2)
- ABTB3 (ankyrin repeat and BTB domain containing 3)
- VEGFA (vascular endothelial growth factor A)
- FLNA (filamin A)
- PLSCR1 (phospholipid scramblase 1)
- GNB1 (G protein subunit beta 1)
- LAMA5 (laminin subunit alpha 5)
- ZNF217 (zinc finger protein 217)
- ANTXR1 (ANTXR cell adhesion molecule 1)
- BMPR2 (bone morphogenetic protein receptor type 2)
- SLF2 (SMC5/6 complex localization factor 2)
- COL6A1 (collagen type VI alpha 1 chain)
- BBS9 (Bardet-Biedl syndrome 9)
- DDX60L (DExD/H-box 60 like)
- MRPS6 (mitochondrial ribosomal protein S6)
- PLAT (plasminogen activator, tissue type)
- DKK1 (dickkopf Wnt signaling pathway inhibitor 1)
- PBX3 (PBX homeobox 3)
- PLEC (plectin)
- THBS2 (thrombospondin 2)
- C1D (C1D nuclear receptor corepressor)
- LGALS3BP (galectin 3 binding protein)
- AFF3 (ALF transcription elongation factor 3)
- SMAD3 (SMAD family member 3)
- DKK3 (dickkopf Wnt signaling pathway inhibitor 3)
- EHBP1 (EH domain binding protein 1)
- NCOR2 (nuclear receptor corepressor 2)
- PXDN (peroxidasin)
- CDC16 (cell division cycle 16)
- NECTIN3 (nectin cell adhesion molecule 3)
- LENG8 (leukocyte receptor cluster member 8)
- TBC1D9B (TBC1 domain family member 9B)
- COL6A2 (collagen type VI alpha 2 chain)
- DPYSL2 (dihydropyrimidinase like 2)
- GSE1 (Gse1 coiled-coil protein)
- LDLRAD4 (low density lipoprotein receptor class A domain containing 4)
- TPM1 (tropomyosin 1)
- CEP112 (centrosomal protein 112)
- MPRIP (myosin phosphatase Rho interacting protein)
- SMIM44 (small integral membrane protein 44)
- TBCA (tubulin folding cofactor A)
- OSMR (oncostatin M receptor)
- COL5A2 (collagen type V alpha 2 chain)
- MX2 (MX dynamin like GTPase 2)
- FTH1 (ferritin heavy chain 1)
- FRMD4A (FERM domain containing 4A)
- MON2 (MON2 regulator of endosome-to-Golgi trafficking)
- RC3H2 (ring finger and CCCH-type domains 2)
- NAV2 (neuron navigator 2)
- SCD (stearoyl-CoA desaturase)
- RNF144A (ring finger protein 144A)
- DDX5 (DEAD-box helicase 5)
- TUT7 (terminal uridylyl transferase 7)
- IL1RAPL1 (interleukin 1 receptor accessory protein like 1)
- DPYSL3 (dihydropyrimidinase like 3)
- CCM2 (CCM2 scaffold protein)
- SLC9D1 (solute carrier family 9 member D1)
- PIEZO1 (piezo type mechanosensitive ion channel component 1 (Er blood group))
- SLCO4A1 (solute carrier organic anion transporter family member 4A1)
- SLC7A5 (solute carrier family 7 member 5)
- FBXL7 (F-box and leucine rich repeat protein 7)
- NIBAN2 (niban apoptosis regulator 2)
- NSD1 (nuclear receptor binding SET domain protein 1)
- RABGAP1L (RAB GTPase activating protein 1 like)
- NSD2 (nuclear receptor binding SET domain protein 2)
- ZNF207 (zinc finger protein 207)
- VMP1 (vacuole membrane protein 1)
- DOCK5 (dedicator of cytokinesis 5)
- SRRM2 (serine/arginine repetitive matrix 2)
- RAB22A (RAB22A, member RAS oncogene family)
- FARP1 (FERM, ARH/RhoGEF and pleckstrin domain protein 1)
- OBSCN (obscurin, cytoskeletal calmodulin and titin-interacting RhoGEF)
